Set: Naproxen-10 mg/kg in Corn Oil-Rat-Liver-1d
Species: Rattus norvegicus
Database: Enrichr library DrugMatrix
Set type: genes differentially expressed in rat or human cells and tissues after a compound
Resource: https://ntp.niehs.nih.gov/drugmatrix/

Up-regulated or higher (318):
Ppp1ca Trap1 Hmg20b Cmc1 Bsg Jade1 Acox1 Pacsin3 Kdelr1 Bzw1 Sars1 Ubqln1 Srsf5 Isyna1 C4bpb S100b Gars1 Atp5pb Atp5f1d Pbld1 Gclm Col18a1 Cd3d Fgb C5h1orf210
Glyatl2 Slc40a1 Vps51 Slc6a13 Ndufb8 Sult1b1 Canx Cyp2c6 Mdh2 Stard10 Cib1 Azgp1 Hadh Decr1 Mrps5 Cyp1a2 Usp5 Selenow Stat2 Myd88 As3mt Haao Fkbp1a Itih3 Prdx1
Tpt1 Puf60 Agxt2 Slc19a2 Apoa1 Luc7l2 Tmem176a Atp5f1c Kcna2 Nrbp2 Ca3 C9 Dnajc3 SULT1C1 Pgap6 Fmo5 Mpst Prodh1 Gsr Bri3 Hpn Mgst1 Akr1a1 Rps10 Mbl1
Jagn1 Cdc45 Lgals8 Vps29 Hspa8 Hsbp1 Ctsh Bcap31 Sdhb Pyroxd2 Akr1d1 Serpina11 Slc25a3 Trappc6a Hhex Serpina3n Slc37a4 Rpl6 Asns Cth Srsf11 Ppm1a Osbpl9 Rpl10a HSD3B
Atp5po Micos10 Eef1b2 Rdh16 Emc3 Dpys Katnbl1 Npm1 Atp5mc3 Tst Scp2 Cycs Enpp2 Nit1 Gadd45a Bmp1 Mtarc2 Vmp1 Rab29 Eci3 Nipsnap1 Mtch2 Pxmp2 Cyb5a Mobp
Mat1a Abcb11 Cyp4f6 Pfkfb1 Degs1 Eif2s1 Adora1 Mrps14 Cideb Serpind1 Acadvl Slc17a5 Rpl39 Rps19 Cnpy3 Nme1 Pemt Khk Serpina3c Cops9 Klkb1 Grpel1 Dcn Apoc1 Xylb
Acsm2 Gchfr Lrp1 Immt Tacr1 Hacl1 Cyp2e1 Ace Ndufs2 Mst1 Gdi2 Sdf2l1 Gjb1 Tnfrsf9 Adamtsl4 Glod5 Aox1 Retsat Arg1 Gnpnat1 Rpl21 Stap2 Gnmt Rpl18 Bckdhb
Cd14 Mgat3 Rps15 Gys2 Psmb3 Atp5mc1 Fmo1 Ghdc Asic3 Sdc2 Gfm1 Rps17 Hrg Rai14 Pold4 Igfbp2 Serping1 Slc66a2 Rpl10 Adhfe1 Ang Cyp2c22 Agl Slc22a18 Rab5if
Gdf15 Etf1 Gc Lamtor2 Leng9 Cfi Rpl32 Acads Arl1 Dhrs1 Popdc2 LOC685548 Cp Ndufb7 Cox14 Nit2 Sult1a1 Prkd3 RGD1309362 Pgam1 Orm1 Grhpr Yipf1 Eif4ebp1 Nupr1
Nob1 Ndufa10l1 Copb2 Ccng1 Cyp2a2 C8b Ftcd Hsd17b2 Stat3 Hprt1 Sparc Cstb Gamt Slc2a2 Sec11a Dmgdh Shmt2 Tnf Creg1 Cdh1 Cd302 Smim14 Psmd6 Pccb Tpsb2
Tmt1a Ndufb5 Zeb1 Chrna1 Ugp2 Acp3 Abhd14b Slc10a1 RGD1561181 Msrb1 Dazap1 Cyp17a1 F5 C1qbp Nradd Uox Fkbp11 Serpina3m Nqo1 Rps11 Tram1 Rps3a Gne Arf5 Selenbp1
Fabp7 Agt Ivd Nudt16 Vps33b Dio1 Proc Fh Ptgis Ppa1 Rps6 Slc25a10 Mrps35 Rps8 Slc25a30 Cib2 Mrps18b Sult2a1 Ndufb11 Polr2i C13h1orf115 Cdo1 Srm Plau Asgr2
Rpl23 Ca5a Baat Gk Pnpla2 Pabir1 Lurap1l Ak3 LOC679725 Id3 Xirp1 Cisd1 Dcxr Icam1 Nme3 Sds Anapc2 Acad8

Down-regulated or lower (282):
Papss2, Zfand6, Dctpp1, Vdac3, Tmem256, Ltap1, Gpha2, Bola1, Zfp260, Cops4, Ldha, Rnaset2, Akr7a3, Cyp7a1, Isca2, Clec4f, Diaph1, Ubl3, Ppp1r3c, Nrep, Tmpo, Cdc50a, Fasn, Actl6a, Apoa5,
Alcam, Tgoln2, Hacd2, Prph, Rbp1, Hao2, Aadac, C2, Apoa2, Alb, Copa, Cfap20, Stac3, Rpl12, Pts, Fth1, Gmfg, Mgmt, Ndufa5, Selenop, Hnrnpm, Ahcy, Timm8a1, Nedd4, Psmb10,
Cyp3a23-3a1, Adh1c, Fabp1, Lhpp, Eif3g, Urod, Psmb4, Tyrobp, Hspe1, Slc38a3, Fbxw5, Psme1, Pttg1ip, Lamp2, Hmgn1, Adipor2, Pip5k1c, Hmga2, Srd5a1, Pon1, Bkgd, Acss2, Tm9sf2, Ddc, Comt,
LOC302085, Son, Slc25a25, Egfr, Tat, Tmem254, Hsd17b6, Xpo7, Rbis, Hmgcs1, Fads2, Ddhd1, LOC100125365, Chmp5, Fndc3a, Psmd2, Chchd3, Idi1, Gsta2, Mvk, Gspt1, Acsl1, Pecr, Ube2l6, Napa,
Pck1, Pgk1, Acaa2, Prlr, Babam2, Tagln2, Cyp3a18, Aif1, Sc5d, Tent2, Mvd, Pnrc1, Ugt2b15, Apoe, Pmvk, Cavin3, Pdcd6ip, Fbxo7, Creld2, Pgrmc1, Tcp1, Rarres2, Adtrp, LOC120101643, Abcc2,
Use1, Acly, Gbe1, Cyp51, Gstt3, Pigr, Eif5, Insig2, Ethe1, Gnb1, Golga7, Nsdhl, Ldhal1, Depp1, Fads1, Ephx1, Cdkn1a, Ctsc, Rida, Cd36, Tmbim6, Vamp4, Sccpdh, Ei24, Ctsf,
Apcs, Serpina10, Uba2, Nptxr, Dstn, Tln2, Kdelr2, Mal2, Prodh2, Rbm8a, Gda, Itm2c, Abhd2, Inhbe, Pdia4, Mif, Psma6, Pah, Aldh3a2, Inmt, Sert1, Ndufb10, Pdia3, Furin, Hspa5,
Gucy1b2, Wfdc2, Mrps7, Abi1, Rbbp6, Selenof, G6pc1, Timm10, Pdia5, Dnajc15, Pgrmc2, Sypl1, Mrps33, Uso1, Acta2, Clpx, Clec4a3, Kat5, Stmn1, Msmo1, Serf2, Usp18, Tmed10, Lipc, Sod1,
Rcbtb2, Psmb9, Lage3, Eif4g2, Eif3h, Sephs2, Ankrd13c, Gckr, Upb1, Acsl3, Agpat2, Hal, Pnp, Aldh6a1, Ccl6, Akr1c14, Tmem97, RGD1565157, Tfrc, Tsku, Ammecr1l, Cd74, Slco2b1, Tubb4b, Map2k5,
Psmc2, Nfe2l2, Crem, Tbce, Mpc1, Hebp1, Zfp354a, Gstm1, Gsta3, Tmem14c, Mfsd2a, Pfdn5, Dnase1l3, Tmed9, Ibsp, Ran, Cxcl12, Sub1, Ak2, Cdk1, Pon2, Mrps23, Atp5mc2, Cox7b, Cxcl9, Ssx2ip,
Phb2, Tmed7, Psma5, Urah, Nek7, Mpdu1, Cmbl, Ces1c, Rbbp7, Mag, Spp2, Crym, Erlin1, Txn1, Plaat3, Gjd2, Adora3, Mpnd, Dram2, Tmem150a, Cept1, Slco1a1, Bmal1, Tprg1l, Enpp3,
Cpn1, RT1-Da, Ctla2a, Nae1, Slpi, Ebp
